Organism: Homo sapiens
Source: Harmonizome dataset Tahoe Therapeutics Tahoe 100M Perturbation Atlas
Set type: drug perturbation
Association: gene-drug perturbation associations by differential expression of gene following drug perturbation
Measurement: gene expression by RNA-seq

Increased expression (100):
- MT2A (metallothionein 2A)
- ROBO2 (roundabout guidance receptor 2)
- MCL1 (MCL1 apoptosis regulator, BCL2 family member)
- STC1 (stanniocalcin 1)
- RPS12 (ribosomal protein S12)
- DOCK4 (dedicator of cytokinesis 4)
- RPL37A (ribosomal protein L37a)
- IGF2 (insulin like growth factor 2)
- GRAMD1B (GRAM domain containing 1B)
- PITPNC1 (phosphatidylinositol transfer protein cytoplasmic 1)
- TM4SF1 (transmembrane 4 L six family member 1)
- RPS3 (ribosomal protein S3)
- UBASH3B (ubiquitin associated and SH3 domain containing B)
- RPL26 (ribosomal protein L26)
- HSPA8 (heat shock protein family A (Hsp70) member 8)
- TPT1 (tumor protein, translationally-controlled 1)
- HLA-B (major histocompatibility complex, class I, B)
- THSD4 (thrombospondin type 1 domain containing 4)
- ERO1A (endoplasmic reticulum oxidoreductase 1 alpha)
- IGFBP3 (insulin like growth factor binding protein 3)
- SCD (stearoyl-CoA desaturase)
- FDPS (farnesyl diphosphate synthase)
- EGR1 (early growth response 1)
- RPS8 (ribosomal protein S8)
- FTH1 (ferritin heavy chain 1)
- FLNB (filamin B)
- SMOC1 (SPARC related modular calcium binding 1)
- HLA-A (major histocompatibility complex, class I, A)
- RICTOR (RPTOR independent companion of MTOR complex 2)
- MT1X (metallothionein 1X)
- RPS29 (ribosomal protein S29)
- ITGA2 (integrin subunit alpha 2)
- GAPDH (glyceraldehyde-3-phosphate dehydrogenase)
- RPS2 (ribosomal protein S2)
- MUSK (muscle associated receptor tyrosine kinase)
- RPS27A (ribosomal protein S27a)
- P4HB (prolyl 4-hydroxylase subunit beta)
- HMGCS1 (3-hydroxy-3-methylglutaryl-CoA synthase 1)
- ATP11A (ATPase phospholipid transporting 11A)
- RPL13A (ribosomal protein L13a)
- SFPQ (splicing factor proline and glutamine rich)
- PFN1 (profilin 1)
- RAB7A (RAB7A, member RAS oncogene family)
- RPL6 (ribosomal protein L6)
- PTPRM (protein tyrosine phosphatase receptor type M)
- SHANK2 (SH3 and multiple ankyrin repeat domains 2)
- RFFL (ring finger and FYVE like domain containing E3 ubiquitin protein ligase)
- NCKAP1 (NCK associated protein 1)
- HNRNPH3 (heterogeneous nuclear ribonucleoprotein H3)
- MACF1 (microtubule actin crosslinking factor 1)
- SLC2A3 (solute carrier family 2 member 3)
- RPL35A (ribosomal protein L35a)
- CTSL (cathepsin L)
- IDI1 (isopentenyl-diphosphate delta isomerase 1)
- CMIP (c-Maf inducing protein)
- RPS23 (ribosomal protein S23)
- ANGPTL4 (angiopoietin like 4)
- FMNL2 (formin like 2)
- ITGB5 (integrin subunit beta 5)
- NABP1 (nucleic acid binding protein 1)
- LAMA5 (laminin subunit alpha 5)
- TPM3 (tropomyosin 3)
- RPS27 (ribosomal protein S27)
- RPS15A (ribosomal protein S15a)
- HIVEP2 (HIVEP zinc finger 2)
- RPS10 (ribosomal protein S10)
- NRG1 (neuregulin 1)
- ARHGEF12 (Rho guanine nucleotide exchange factor 12)
- MTHFD2L (methylenetetrahydrofolate dehydrogenase (NADP+ dependent) 2 like)
- CYP51A1 (cytochrome P450 family 51 subfamily A member 1)
- ZEB1 (zinc finger E-box binding homeobox 1)
- EEF1G (eukaryotic translation elongation factor 1 gamma)
- FADS2 (fatty acid desaturase 2)
- PFKFB3 (6-phosphofructo-2-kinase/fructose-2,6-biphosphatase 3)
- ALDOC (aldolase, fructose-bisphosphate C)
- RPS4Y1 (ribosomal protein S4 Y-linked 1)
- RPS13 (ribosomal protein S13)
- MSN (moesin)
- SPRED2 (sprouty related EVH1 domain containing 2)
- RPS25 (ribosomal protein S25)
- RPS11 (ribosomal protein S11)
- RPL37 (ribosomal protein L37)
- POLR2A (RNA polymerase II subunit A)
- RPL36 (ribosomal protein L36)
- RPL23 (ribosomal protein L23)
- RPL3 (ribosomal protein L3)
- CD59 (CD59 molecule (CD59 blood group))
- MAML3 (mastermind like transcriptional coactivator 3)
- BRD2 (bromodomain containing 2)
- NPC1 (NPC intracellular cholesterol transporter 1)
- RCOR1 (REST corepressor 1)
- GLIS3 (GLIS family zinc finger 3)
- CSNK1A1 (casein kinase 1 alpha 1)
- HLA-E (major histocompatibility complex, class I, E)
- EPG5 (ectopic P-granules 5 autophagy tethering factor)
- RPL15 (ribosomal protein L15)
- CDCP1 (CUB domain containing protein 1)
- KIRREL1 (kirre like nephrin family adhesion molecule 1)
- LPIN1 (lipin 1)
- ZNRF1 (zinc and ring finger 1)

Decreased expression (100):
- FTL (ferritin light chain)
- TMSB10 (thymosin beta 10)
- VIM (vimentin)
- HSP90AA1 (heat shock protein 90 alpha family class A member 1)
- PTMA (prothymosin alpha)
- RPLP1 (ribosomal protein lateral stalk subunit P1)
- TXNRD1 (thioredoxin reductase 1)
- HSPA5 (heat shock protein family A (Hsp70) member 5)
- HSP90B1 (heat shock protein 90 beta family member 1)
- TOP2A (DNA topoisomerase II alpha)
- YWHAZ (tyrosine 3-monooxygenase/tryptophan 5-monooxygenase activation protein zeta)
- IER3 (immediate early response 3)
- FGB (fibrinogen beta chain)
- CYP1B1 (cytochrome P450 family 1 subfamily B member 1)
- CAVIN1 (caveolae associated protein 1)
- RPL19 (ribosomal protein L19)
- KTN1 (kinectin 1)
- S100A6 (S100 calcium binding protein A6)
- ITGB1 (integrin subunit beta 1)
- AHNAK (AHNAK nucleoprotein)
- PABPC1 (poly(A) binding protein cytoplasmic 1)
- COXFA4L3 (cytochrome c oxidase associated subunit FA4L3)
- ANXA2 (annexin A2)
- BASP1 (brain abundant membrane attached signal protein 1)
- DST (dystonin)
- SYNE2 (spectrin repeat containing nuclear envelope protein 2)
- MYOF (myoferlin)
- NFE2L2 (NFE2 like bZIP transcription factor 2)
- SEPTIN7 (septin 7)
- PDIA3 (protein disulfide isomerase family A member 3)
- PLOD2 (procollagen-lysine,2-oxoglutarate 5-dioxygenase 2)
- CALM2 (calmodulin 2)
- TRIO (trio Rho guanine nucleotide exchange factor)
- CALM1 (calmodulin 1)
- BIRC3 (baculoviral IAP repeat containing 3)
- PKM (pyruvate kinase M1/2)
- PRKDC (protein kinase, DNA-activated, catalytic subunit)
- FGG (fibrinogen gamma chain)
- ASH1L (ASH1 like histone lysine methyltransferase)
- LMNA (lamin A/C)
- AP2B1 (adaptor related protein complex 2 subunit beta 1)
- TAF15 (TATA-box binding protein associated factor 15)
- NPM1 (nucleophosmin 1)
- WWOX (WW domain containing oxidoreductase)
- SLC38A1 (solute carrier family 38 member 1)
- KPNB1 (karyopherin subunit beta 1)
- CANX (calnexin)
- STAT3 (signal transducer and activator of transcription 3)
- RPS6 (ribosomal protein S6)
- PNRC1 (proline rich nuclear receptor coactivator 1)
- TFPI2 (tissue factor pathway inhibitor 2)
- EXT1 (exostosin glycosyltransferase 1)
- IQGAP1 (IQ motif containing GTPase activating protein 1)
- RPLP0 (ribosomal protein lateral stalk subunit P0)
- LANCL1 (LanC like glutathione S-transferase 1)
- TAGLN2 (transgelin 2)
- DEK (DEK proto-oncogene)
- ZBTB20 (zinc finger and BTB domain containing 20)
- PM20D1 (peptidase M20 domain containing 1)
- MAP3K20 (mitogen-activated protein kinase kinase kinase 20)
- CENPF (centromere protein F)
- HSPD1 (heat shock protein family D (Hsp60) member 1)
- RPS5 (ribosomal protein S5)
- LDHA (lactate dehydrogenase A)
- RPL32 (ribosomal protein L32)
- YBX3 (Y-box binding protein 3)
- ENO1 (enolase 1)
- BICC1 (BicC family RNA binding protein 1)
- NUCKS1 (nuclear casein kinase and cyclin dependent kinase substrate 1)
- RPL4 (ribosomal protein L4)
- MARCKS (myristoylated alanine rich protein kinase C substrate)
- HMGB1 (high mobility group box 1)
- CXCL8 (C-X-C motif chemokine ligand 8)
- RPL34 (ribosomal protein L34)
- AHR (aryl hydrocarbon receptor)
- VCL (vinculin)
- RAD21 (RAD21 cohesin complex component)
- DYNC1H1 (dynein cytoplasmic 1 heavy chain 1)
- TNPO1 (transportin 1)
- TPM4 (tropomyosin 4)
- RPL36AL (ribosomal protein L36a like)
- SLC25A37 (solute carrier family 25 member 37)
- TPX2 (TPX2 microtubule nucleation factor)
- GARS1 (glycyl-tRNA synthetase 1)
- RASAL2 (RAS protein activator like 2)
- EIF4A1 (eukaryotic translation initiation factor 4A1)
- B2M (beta-2-microglobulin)
- NAP1L1 (nucleosome assembly protein 1 like 1)
- MAP4 (microtubule associated protein 4)
- SEPTIN2 (septin 2)
- CCT4 (chaperonin containing TCP1 subunit 4)
- TAX1BP1 (Tax1 binding protein 1)
- CTNNA1 (catenin alpha 1)
- RAB10 (RAB10, member RAS oncogene family)
- MAP4K5 (mitogen-activated protein kinase kinase kinase kinase 5)
- MTHFD1L (methylenetetrahydrofolate dehydrogenase (NADP+ dependent) 1 like)
- PTP4A1 (protein tyrosine phosphatase 4A1)
- RPS19 (ribosomal protein S19)
- RTN4 (reticulon 4)
- AKAP12 (A-kinase anchoring protein 12)

Gene list: Lapatinib ditosylate_NCI-H2030
Lapatinib ditosylate perturbation in NCI-H2030 cell line (Tahoe Therapeutics)
